Set: CPC006 HEPG2 6H-np-001236-40.0
Species: Homo sapiens
Database: Enrichr library LINCS L1000 Chem Pert
Set type: genes differentially expressed after treatment with a drug or compound
Resource: https://clue.io/

Up-regulated or higher (53):
- ARSD (arylsulfatase D)
- BRD3OS (BRD3 opposite strand)
- BTD (biotinidase)
- C2orf68 (chromosome 2 open reading frame 68)
- CAPN9 (calpain 9)
- CASP6 (caspase 6)
- CAST (calpastatin)
- CCDC30 (coiled-coil domain containing 30)
- CCNC (cyclin C)
- CNMD (chondromodulin)
- COCH (cochlin)
- CPD (carboxypeptidase D)
- CRBN (cereblon)
- CTSL (cathepsin L)
- CYP2E1 (cytochrome P450 family 2 subfamily E member 1)
- DAPK1 (death associated protein kinase 1)
- DBI (diazepam binding inhibitor, acyl-CoA binding protein)
- DCAF11 (DDB1 and CUL4 associated factor 11)
- DYNC1LI2 (dynein cytoplasmic 1 light intermediate chain 2)
- EMILIN1 (elastin microfibril interfacer 1)
- GLO1 (glyoxalase I)
- GYG2 (glycogenin 2)
- HTR3A (5-hydroxytryptamine receptor 3A)
- IFRD1 (interferon related developmental regulator 1)
- IFT122 (intraflagellar transport 122)
- IGHM (immunoglobulin heavy constant mu)
- IGLV6-57 (immunoglobulin lambda variable 6-57)
- IL16 (interleukin 16)
- IRS4 (insulin receptor substrate 4)
- KANSL1L (KAT8 regulatory NSL complex subunit 1 like)
- KRT19P2 (keratin 19 pseudogene 2)
- MFNG (MFNG O-fucosylpeptide 3-beta-N-acetylglucosaminyltransferase)
- NPR1 (natriuretic peptide receptor 1)
- NQO2 (N-ribosyldihydronicotinamide:quinone dehydrogenase 2)
- NR0B1 (nuclear receptor subfamily 0 group B member 1)
- NR0B2 (nuclear receptor subfamily 0 group B member 2)
- NR2F6 (nuclear receptor subfamily 2 group F member 6)
- NYX (nyctalopin)
- OPRPN (opiorphin prepropeptide)
- PARM1 (prostate androgen-regulated mucin-like protein 1)
- PODNL1 (podocan like 1)
- PRR5 (proline rich 5)
- PTK2B (protein tyrosine kinase 2 beta)
- PTN (pleiotrophin)
- PTPN13 (protein tyrosine phosphatase non-receptor type 13)
- RECK (reversion inducing cysteine rich protein with kazal motifs)
- RTN3 (reticulon 3)
- SLC25A13 (solute carrier family 25 member 13)
- SNHG20 (small nucleolar RNA host gene 20)
- TAFAZZIN (tafazzin, phospholipid-lysophospholipid transacylase)
- TBC1D1 (TBC1 domain family member 1)
- ZFAND5 (zinc finger AN1-type containing 5)
- ZNF493 (zinc finger protein 493)

Down-regulated or lower (40):
- ABCA5 (ATP binding cassette subfamily A member 5)
- ACO2 (aconitase 2)
- ANXA11 (annexin A11)
- AP1M2 (adaptor related protein complex 1 subunit mu 2)
- APOE (apolipoprotein E)
- AQP9 (aquaporin 9)
- ARHGAP25 (Rho GTPase activating protein 25)
- ASIC2 (acid sensing ion channel subunit 2)
- ATP2A3 (ATPase sarcoplasmic/endoplasmic reticulum Ca2+ transporting 3)
- ATP5PD (ATP synthase peripheral stalk subunit d)
- BCL7A (BAF chromatin remodeling complex subunit BCL7A)
- BPESC1 (blepharophimosis, epicanthus inversus and ptosis candidate 1)
- CA4 (carbonic anhydrase 4)
- CACNB1 (calcium voltage-gated channel auxiliary subunit beta 1)
- CARMIL1 (capping protein regulator and myosin 1 linker 1)
- CASP2 (caspase 2)
- CCDC22 (CCC complex scaffolding subunit CCDC22)
- CDV3 (CDV3 homolog)
- CEACAM1 (CEA cell adhesion molecule 1)
- CEP57 (centrosomal protein 57)
- CGREF1 (cell growth regulator with EF-hand domain 1)
- CORO1A (coronin 1A)
- CSTF1 (cleavage stimulation factor subunit 1)
- DCHS2 (dachsous cadherin-related 2)
- DDR2 (discoidin domain receptor tyrosine kinase 2)
- DEPDC1 (DEP domain containing 1)
- DHRS9 (dehydrogenase/reductase 9)
- DNAJC2 (DnaJ heat shock protein family (Hsp40) member C2)
- DPY19L2P2 (DPY19L2 pseudogene 2)
- ERAP1 (endoplasmic reticulum aminopeptidase 1)
- FAM149B1 (family with sequence similarity 149 member B1)
- FOSL1 (FOS like 1, AP-1 transcription factor subunit)
- GAPDH (glyceraldehyde-3-phosphate dehydrogenase)
- HDAC6 (histone deacetylase 6)
- KNOP1 (lysine rich nucleolar protein 1)
- NMT1 (N-myristoyltransferase 1)
- PLXND1 (plexin D1)
- RB1 (RB transcriptional corepressor 1)
- TACC2 (transforming acidic coiled-coil containing protein 2)
- ZNF586 (zinc finger protein 586)
